# CPC007 HA1E 6H-ncgc00183401-01-10.0

Organism: Homo sapiens
Source: Enrichr library LINCS L1000 Chem Pert
Set type: genes differentially expressed after treatment with a drug or compound
Resource: https://clue.io/

Up-regulated or higher (58):
CCR9 PPP6R1 RBM6 ATF4 CPN2 CLDN7 RUVBL1 FMO2 GYS1 PPP2R5D IDH1 BMP10 CTRB2 SMNDC1 CAPRIN1 CIB2 PCLAF EMC7 EHD1 FAM149B1 EDEM3 CEP83 CA4 ABHD6 GLP2R
KIF18B AQP1 ALG6 ALPG HLA-DMA EED IL15 BHLHE40 CTBP2 GABRA4 ARIH1 HFE HTR3A CERS4 APEH CYB561 NRG1 C5 BAHD1 KIAA0509 FAIM HSD17B11 AKR1C2 C1orf35 LHCGR
HDAC6 UBE2C ADH5 ATXN10 CLDN15 PHKB CYP51A1 APBA1

Down-regulated or lower (49):
- ABCB6 (ATP binding cassette subfamily B member 6 (LAN blood group))
- ABCE1 (ATP binding cassette subfamily E member 1)
- ABHD6 (abhydrolase domain containing 6, acylglycerol lipase)
- AKAP13 (A-kinase anchoring protein 13)
- AKT3 (AKT serine/threonine kinase 3)
- ANXA2P2 (annexin A2 pseudogene 2)
- ATP8A1 (ATPase phospholipid transporting 8A1)
- BHMT2 (betaine--homocysteine S-methyltransferase 2)
- BIRC3 (baculoviral IAP repeat containing 3)
- C6orf62 (chromosome 6 open reading frame 62)
- CCDC25 (coiled-coil domain containing 25)
- CD300A (CD300a molecule)
- CEND1 (cell cycle exit and neuronal differentiation 1)
- CHD5 (chromodomain helicase DNA binding protein 5)
- CMAS (cytidine monophosphate N-acetylneuraminic acid synthetase)
- COPE (coat protein complex I subunit epsilon)
- CXXC1 (CXXC finger protein 1)
- DEFB1 (defensin beta 1)
- DUSP6 (dual specificity phosphatase 6)
- EHBP1 (EH domain binding protein 1)
- EIF3M (eukaryotic translation initiation factor 3 subunit M)
- FOXJ3 (forkhead box J3)
- FOXM1 (forkhead box M1)
- GRIN1 (glutamate ionotropic receptor NMDA type subunit 1)
- HILPDA (hypoxia inducible lipid droplet associated)
- IDUA (alpha-L-iduronidase)
- ITPR2 (inositol 1,4,5-trisphosphate receptor type 2)
- MAPK13 (mitogen-activated protein kinase 13)
- MARS1 (methionyl-tRNA synthetase 1)
- MYO1F (myosin IF)
- NFIL3 (nuclear factor, interleukin 3 regulated)
- NR3C1 (nuclear receptor subfamily 3 group C member 1)
- POLR1HASP (POLR1H antisense, pseudogene)
- PRKACA (protein kinase cAMP-activated catalytic subunit alpha)
- PRX (periaxin)
- SNHG20 (small nucleolar RNA host gene 20)
- TJAP1 (tight junction associated protein 1)
- ZNF839 (zinc finger protein 839)
- ZNF84 (zinc finger protein 84)
- ZNF93 (zinc finger protein 93)
- ZNHIT1 (zinc finger HIT-type containing 1)
- ZNRF4 (zinc and ring finger 4)
- ZP2 (zona pellucida glycoprotein 2)
- ZRSR2 (zinc finger CCCH-type, RNA binding motif and serine/arginine rich 2)
- ZSCAN12 (zinc finger and SCAN domain containing 12)
- ZSCAN16 (zinc finger and SCAN domain containing 16)
- ZSCAN32 (zinc finger and SCAN domain containing 32)
- ZYX (zyxin)
- ZZEF1 (zinc finger ZZ-type and EF-hand domain containing 1)
